Organism: Mus musculus
Source: Enrichr library RummaGEO DrugPerturbations 2025
Set type: genes differentially expressed after treatment with a drug or compound
Resource: https://rummageo.com/

Up-regulated or higher (968):
Rps6ka2, Sox4, Itgav, Fus, Setx, Hspa8, Anapc1, Pdia3, Zbed4, Utp18, Rmc1, Sema5a, Apob, L3mbtl2, Trnt1, Msh6, Pcdh7, Plekhb2, Isyna1, Psd, Rufy1, Ciao1, Cct6a, Srxn1, Tmcc3,
D5Ertd579e, Smcr8, Agpat2, Map2k2, Exosc2, Mex3a, Etf1, Rnf14, Emc4, Dock1, Wdr81, Cacnb3, Wdr5, Usp43, Lyst, Raly, Cad, Rnf10, Zbtb18, Abcg2, Fgfr1, Epha4, Procr, Xrn2, Dbn1,
Stk4, Hkdc1, Rin1, Fnbp4, Ralgps2, Etv4, Tns1, Mrps18b, Brf1, Ankfy1, Setbp1, Lfng, Tbl3, Serpinf2, Thada, Trmt6, Degs1, Sgf29, Parva, Srsf2, Sptan1, Anpep, Ankrd52, Tubb4a, Adissp,
Reep6, Brpf3, Irak1, Atp2a2, Srgap1, Mrpl21, Tm4sf1, Zbtb24, Rgs10, Zfp422, Shroom3, Thumpd2, Tcp11l1, Mvb12b, F2rl1, Sel1l, Tmx2, Camk1, Tmem127, Senp3, Polr3k, Abcf2, Prkag2, Pes1, Gusb,
Irak2, POM121C, Specc1, Polr1b, Tbc1d24, Tubb4b, CKMT1B, Zdhhc13, Usp36, Myh10, Nhsl2, Csnk2b, Elmo2, Sephs1, Ildr2, Trib1, Dnajc5, Nav2, Chordc1, Evi5, Utp20, Tnfrsf21, Phf10, Ivd, Gas6,
Clcn5, Sh3bp5, Pa2g4, Cpne2, Psma7, Kbtbd4, Uqcrq, Lman2l, Grn, Rbck1, Atp6v0a2, St6gal1, Igsf9b, Arl6ip4, Soat1, Capn2, Ide, Baiap2l1, Acta2, Tspan8, Gch1, Ccn4, Hk2, Msln, Azin1,
Ccnd2, Rnf216, Creg1, Micall1, Traf6, Trim44, Hnrnpab, Srpk1, Klhl23, U2af1, Epc2, Mtcl2, Sorbs3, Hspa9, Zwint, Ltbp1, Atxn7l3, Cdca7, Ccdc9b, N4bp2, Plp2, Snrnp70, Gdf11, Tbc1d16, Nars1,
Pigq, Atp9b, Trib3, Utp6, Mtus1, Agpat1, Pin1, Colec12, Cstpp1, Mdh2, Wnt7a, Rbm15b, Gtf3c4, Atf3, Wars1, Ikbkg, Camsap1, ZNF644, Rabep1, Dcaf13, Slc25a46, Stam2, Gars1, Pitpnm2, Utp14a,
Git1, Imp4, Antxr2, Tcof1, Ddx54, Iglon5, Gpc4, Ankib1, Jdp2, Gsto1, Ddr1, Cct2, Pdcd2, Amdhd2, Gclc, Tab2, Tagln, Tnrc6a, Slc25a3, Efna5, Trip6, Panx1, Itgb8, Dgkq, Rbbp8,
Mcu, Grem1, Myo19, Sardh, C2cd3, Magi3, Ppp2r5d, Reep5, Podxl, Ahnak2, Ssrp1, Larp1, Marcksl1, Cubn, Cgnl1, Cs, Aen, Wdr24, Letm1, Vps18, Kif5c, Sipa1l3, Clcn4, Psmf1, Akt1s1,
Impact, Asns, Thoc5, Npnt, Rbpms, Wdfy3, Cuedc2, Phf14, Ghrl, Mthfd2, Sos1, Nptxr, Zfp629, Plin3, Tcf3, Mrs2, Jade3, Axl, Cr1l, Pon2, Cactin, Col5a3, Tead1, Mpg, Arpc5l,
Eef2k, Entr1, Aif1l, Smchd1, Rgl3, Ptprn, Nup188, Vps16, Ap3d1, Nup214, Npr1, Gck, Smarce1, Hdac7, Itga3, Nlk, Ndufa9, Igfbp3, Klhl22, Zfr, Srsf6, Nolc1, Mdm4, Exosc9, Nt5c2,
Plcg1, Qser1, Cstf2, Cpt1c, Mical2, Ldlrad3, Frrs1, Nucleolin, Speg, Pacs2, Fndc4, Srd5a3, Zfhx4, Hmga2, Igfbp6, Rps11, Rtf1, Gnpda1, Exoc6, Adam12, Rad51, Meis3, Wdr4, Krt19, Lrpprc,
Septin11, Eif3m, Wdr77, Helq, Zc3h7b, Stub1, Coro1b, Pwwp3a, Itga6, Gga2, Actr1a, Rack1, Cd2ap, Jup, Snrpb, Ctnna1, Syne2, Entrep3, Olfml2b, Senp5, Cep170b, Ndufa10, Prmt3, Reps1, Ppm1g,
Ralgapb, Vegfa, Mcm10, Tmem178, Sf3b6, Wac, Spaca6, Nkx2-3, Rnf185, Trim65, Mllt1, Fuca2, Tmem63b, Clcn7, Anxa3, Nfatc1, Hunk, Nol4l, Ank1, Plppr3, Phlpp1, Slc35b1, Wdr13, Rbm19, Nipsnap1,
Neurl4, Wdr7, Heg1, Pitrm1, Trim3, Celf1, Xpo5, Phtf1, Atp1b1, Tmem62, Mgat3, Rpusd2, Chac1, Nacc2, Sec61a2, Rae1, Taldo1, Mafg, Trim26, Kcnh2, Nherf1, Ddx27, Klhdc10, Spata2, Bmp4,
Lpl, Dstn, Cbfa2t2, Ica1, Tars1, Ywhab, Trim37, Bysl, Mn1, Wwc1, Depdc7, Agap1, Sacs, Cdc123, Esf1, Gtf2ird1, Pax3, Dclk2, Cdc37l1, Sumo3, Thbs3, Cdsn, Pno1, Uap1l1, Chmp4b,
Pigt, Clcf1, Prpf8, Slc43a3, Jade2, Apobr, Myo7a, Npr2, Osbpl5, Flcn, Mims2, Mest, Hspa4, Cdc42bpb, Mtx2, Zfp106, Arpp19, Cdc42se2, Ctsa, Cdh3, Dr1, Tjp1, Zfp704, Ska2, Tpcn1,
Ccdc136, Hint1, Sulf1, Caprin1, Fitm2, Wdr18, Usp39, Ncoa4, Mrps2, Fgd3, Gdf6, Pde3b, Igf2, Tug1, Taok2, Thap12, Npy4r, Cdc42bpg, Strap, Smg5, Eif4enif1, Ap1s2, Maoa, Grina, Add3,
Eme1, Basp1, Akap12, Dnaaf9, Txnl4a, Vldlr, Hnrnpm, Aldh7a1, Slc4a3, Rab6a, Rtel1, Immp1l, Pycr3, Ppm1e, Hdgfl2, Ankrd12, Mims1, Tor1aip2, Iws1, Rdh13, Olfm4, Ndufa12, Eps8, Dmxl1, Gnl3,
Samd5, Samd14, Tnfrsf12a, Ncoa6, Cxadr, Mprip, Metap1d, Cyb5r1, Lonp1, Gpr107, Cln3, Nsmf, Zfyve19, Rars1, Phgdh, Mapk8ip1, Lrrc59, Exo1, Col4a2, Gak, MORC2, Arl8a, Rab27b, Meis2, Zfp280c,
Nudt4, Cars1, Dennd2a, Sltm, Pias2, Nfkb2, Cbx6, Lrp12, Pip4k2c, Cndp2, Rps27a, Phldb2, Surf6, Eif6, Kif3b, Bub1, Abhd2, Nkx3-1, Stk35, Rflnb, Samhd1, Pkmyt1, Fastkd2, P2rx3, Mrpl16,
Zfp57, Nucb1, Cd63, Mtcl1, Ythdf1, Gla, Abca2, Bend3, Arfgef2, Svep1, Psme3, Irs1, Tom1l1, Col4a1, Cnpy2, Vangl2, Fbxw5, Fryl, Gpkow, Atp6ap1, Mettl5, Snrnp200, Tacr1, Dhx33, Rbm17,
Orc2, Ddrgk1, Shroom2, Cdh2, Gpm6a, Lsp1, Fkbp4, Gns, Slc7a1, Chchd4, Dpysl3, Slc4a4, Cpa6, Nbea, Nat10, Trub2, Pum3, Ubr1, Grb10, Rasgef1b, Ezr, Ulbp1, Asxl1, Cnppd1, Cbx1,
Ttpal, Card10, Ppa1, Ret, Pcolce2, Dido1, St3gal1, Hexim1, Fzd3, Wdr43, Stard7, Aff4, Hoxc5, Ptgs1, ZNF280B, Git2, Mad1l1, Frmd4a, Pak1ip1, Tgfa, Dusp18, Ints2, Surf2, Bpnt1, Rnf128,
Npy1r, Eif2ak4, Armc9, Cadm4, Dele1, Sort1, Snf8, Ephb3, Fads3, Slc35e4, Spred2, Ttc9c, Ndufv1, Polr2a, Eif5, Zfp462, F2r, Dpp7, Brd2, Mccc1, Grpel2, Cd93, Jade1, Ywhag, Dusp4,
Wdr62, Flnc, Grwd1, Limk1, Epb41l3, Abhd12, Syde2, Crls1, Tmed4, Bclaf1, Aldh1a2, Tead2, Sytl2, Ccnd1, Ncoa3, Rhpn2, Tanc1, Ndufaf5, Aar2, Trpm7, Uba6, Ndufs3, St6galnac2, Arl14ep, Plcb4,
Fam171b, Vps29, Atp6v0e2, Epg5, Oplah, Tgfbrap1, Nfya, Adi1, Ublcp1, Pcgf5, Prrc2b, Rrp8, Mcm3ap, Gask1b, Stxbp2, Bop1, Slc12a7, Cdipt, Nrep, Slc35b4, Sqstm1, Neo1, Fam43a, Kat2a, Zmynd19,
Cyp1b1, Tomm34, Sars1, Arrdc4, Atf5, Insyn1, Ddx21, Rtf2, Ptpn11, Lama5, Niban1, Fam107b, Psmc3, Riok2, Ascc2, Cep126, Knop1, Apc, Maz, Mars1, Slc39a6, Oxr1, ZNF646, Nphp1, P3h2,
Clip3, Hsd3b7, Arhgap42, Gtpbp10, Mybbp1a, Xrcc1, Mat2a, Atp6v1e1, Mcrip2, Ncs1, Ywhaq, Cdk9, Ppp4r1, Slc27a4, Ppm1l, Mrpl38, Erbb4, Actn1, Tctn2, Rhob, Psph, Sap130, Plekhg2, Bltp2, Mospd1,
Scpep1, Rrp12, Washc5, Muc16, Mfge8, Zfp770, Mcm7, Mief2, Spns1, Ube2n, Deptor, Ankhd1, Sema3a, Tshz1, Gfm1, Cdc6, Ankrd1, Galnt1, Trim28, Slc8a1, Ostm1, Wdr46, Fbln5, Trim35, Zfp512b,
Mfsd1, Cgn, Sgpl1, Nhsl3, Gnptg, Plec, Dohh, Crnkl1, Ccdc120, Ppp1r26, Ptcd3, Gucy1a2, Arhgap45, Slf2, Foxg1, Tlk1, Eif2s2, Fbxw2, Pcna, Gpc6, Ruvbl1, Epb41l4a, Nhp2, Auts2, Flywch1,
Snx19, Mrps18a, Aqr, Slc25a23, Psmc2, Stat6, Ankrd16, Cstf1, Thsd7a, Pgam5, Afg2a, Fkbp5, Pfas, Slc38a7, Ndor1, Ncald, Src, Nop56, Brms1l, Arid2, Mtss2, Mob1b, Pced1a, Mgat4b, Phrf1,
Iqgap1, Dlx2, Pwp2, Efcab3, Sox12, Cdk4, Ergic3, Neurl1a, Taf15, Septin8, Limk2, Plppr4, Adrm1, Becn1, Zfand2a, Mrps5, Tuft1, Marcks, Bptf, Phex, Jmjd4, Nfs1, B3glct, Rapgef1, Ptpra,
Pip4k2a, Slc30a4, Pbdc1, St7, Dna2, Mroh1, Cse1l, Hs3st1, Agrn, Rpl34, Prkg2, Rab5if, Fastkd5, Zfp710, Lamp1, Cfap410, Pmpcb, Pdgfc, Galnt17, Polr3f, Cebpz, Iqce, Arl5b, Eif3b, Lasp1,
Atrn, Zc3hav1l, Cux1, Jcad, Fam98b, Ccn2, Ogt, Gatad1, Gpatch4, Pofut1, Chd1, Ppp1r15a, Fzd7, Rrp1b, Npc1, Zbtb2, Afdn, Steap2, Crybg1, Togaram1, Ipo9, Ankrd10, Ap5z1, Fam50a, Hes1,
Ttyh3, Ctnnd1, Med23, Shmt2, Vars1, Oser1, Plagl2, Elmo1, Slc1a5, Dhx37, Slc25a22, Dync1i2, Asap2, Zfp318, Rnf24, Srsf3, Atp5mc1, Adgrf5, Srrt, Gapvd1, KIAA1217, Rhou, Nectin2, Abcc5, Mlh3,
Daam2, Zyx, Atp6v0c, Rnpepl1, Patz1, Tsc2, Xpot, Plxna4, Nrp1, Tpp1, Ccdc181, Ftsj3, Aatf, Prob1, C1qbp, Slc38a1, Trrap, Als2cl, Flrt3, Adgre5, Cobll1, Dusp3, Ep400, Nop14, Cdk18,
Tars3, Sufu, Rragb, Hsph1, Ralgapa2, Prpf6, Hand2, Vim, Mns1, Itsn2, Mthfd1l, Cpsf4, Txnrd1, WASHC2C, Psmc4, Smo, Efnb2, Tes

Down-regulated or lower (1337):
Aacs, Abca5, Abcb1b, Abcc1, Abcd4, Abcf3, Abhd5, Ablim1, Acap2, Acat1, Ackr3, Acly, Aco1, Acsl1, Acsl4, Adamts12, Adamtsl4, Adgrl2, Adipor1, Adprh, Aebp1, Afap1l2, Ago1, Ago3, Agtpbp1,
Ahcyl1, Ahdc1, Ahr, Ak2, Akr1a1, Akr1e1, Akt2, Akt3, Aktip, Aldh4a1, Alg6, Alpk1, Amot, Amotl2, Ampd3, Angptl2, Ank, Ankle1, Ankrd17, Ankrd28, Ano8, Anp32e, Anxa1, Anxa2, Anxa5,
Anxa7, Aopep, Ap1g1, Ap2a2, Ap2m1, Ap3b1, Ap3s1, Apbb1, Apln, Aplp2, Apol6, App, Arcn1, Arf1, Arf5, Arfgap3, Arhgap18, Arhgap10, Arhgap28, Arhgap29, Arhgap31, Arhgap32, Arhgef3, Arhgef39, Arid5b,
Arl13b, Arl6ip5, Arln, Armcx1, Armcx2, Armcx4, Arnt, Arpc1b, Arrdc3, Arsj, Asap3, Ash2l, Asph, Asrgl1, Ass1, Atf7, Atp10a, Atp11a, Atp2b1, Atp2b4, Atp2c1, Atp5if1, Atp6v1a, Atp8b2, Atrx,
Atxn1, AU040320, Auh, Aurkb, Azin2, B3galnt1, B4galt1, Babam1, Bach2, Bag1, Baiap2, Bbx, Bdp1, Bet1, Bhlhe22, Bicc1, Bicral, Birc2, Bltp1, Bnip3, Boc, Bpnt2, Brd7, Brdt, Bsdc1,
Bsg, Btbd9, Btd, Btf3, Btg1, Bub1b, C1qtnf6, C2cd5, Ca13, Cacna1b, Cacna1c, Calm2, Calr, Camk1d, Camkk2, Cand2, Capg, Capzb, Card6, Carhsp1, Carmil1, Casp3, Casp6, Casp9, Cast,
Cavin4, Cbr1, Cc2d2a, Ccbe1, Ccdc102a, Ccdc127, Ccdc141, Ccdc50, Ccdc80, Ccl5, Ccn1, Ccnb1, Ccnb2, Ccng2, Ccnl2, Ccpg1, Ccr1, Cd109, Cd248, Cd47, Cd82, Cd9, Cd99l2, Cdc16, Cdc20,
Cdc42, Cdc42ep3, Cdc42se1, Cdc50a, Cdca2, Cdca8, Cdh11, Cdh13, Cdk5rap2, Cdkn2c, Cebpd, Cenpa, Cenpe, Cenpx, Cep85, Cetn3, Cfdp1, Chchd7, Chd9, Cherp, Chi3l1, Chic1, Chid1, Chmp5, Chst10,
Cic, Cip2a, Cited2, Ckap2, Ckap4, Cks2, Clasp2, Clcn6, Clic4, Clip4, Clmp, Clspn, Clta, Clybl, Cmip, Cmpk1, Cmtm4, Cnep1r1, Cnn3, Cnot1, Cntln, Cog4, Col11a1, Col12a1, Col16a1,
Col1a2, Col2a1, Col3a1, Col4a5, Col4a6, Col5a1, Col5a2, Col6a1, Col6a2, Col6a3, Col8a1, Colgalt1, Comt, Copa, Copb1, Copb2, Copg1, Cops5, Copz2, Coq9, Cox4i1, Cpe, Cpeb2, Cpne3, Creb3l1,
Crebrf, Crlf1, Cryz, Csde1, Csmd1, Cspg4, Csrp2, Cstf2t, Scp2, Ctdsp2, Cth, Ctnnb1, Ctps1, Ctsl, Ctsz, Ctxnd1, Cul3, Cx3cl1, Cyb561a3, Cyb5b, Cyb5r3, Cyld, Cyp26b1, Cyp39a1, Cyp51, Cyp7b1,
Cyth3, Dab2, Dad1, Dag1, Dbp, Dcaf12, Dcbld2, Dclk1, Dcxr, Ddb1, Ddit4, Ddost, Decr1, Def8, Dek, Dennd6a, Depdc1a, Dhcr24, Dhcr7, Cit, Dhx38, Diaph3, Dip2c, Dixdc1, Dlc1,
Dlgap2, Dlgap5, Dnaja2, Dnajb4, Dnajc8, Dnm1, Dock5, Dock7, Dpy19l1, Dpysl2, Dram1, Dse, Dst, Dvl1, Dysf, Dzip3, Ebag9, Ece1, Eci2, Ecm1, Ecpas, Edar, Edc3, Edc4, Eef1b2,
Eeig2, Efcab14, Efemp2, Efna1, Egln1, Egr1, Ehd1, Eif2a, Eif2ak3, Eif3h, Eif4b, Eif4g3, Eif5b, Ell2, Eloa, Elovl1, Elovl4, Elovl5, Elovl6, Elp3, Emc2, Emilin1, Emilin2, Emp2, En1,
Enah, Enpp1, Hlf, Epb41, Epb41l1, Epb41l2, Epdr1, Ephb2, Eps15, Eps15l1, Erbin, Eri1, Eri3, Errfi1, Etfa, Ets2, Eva1b, Exoc3, Fabp5, Fads1, Fads2, Faf1, Fam111a, Fam114a1, Fam120a,
Fam162a, Fam193b, Fam20a, Fam234b, Fam3c, Fam8a1, Fancg, Farsa, Fau, Fbln1, Fbn1, Fbn2, Fbxl2, Fbxl20, Fbxl5, Fbxo31, Fbxo32, Fdft1, Fdps, Fgf7, Filip1l, Fkbp10, Fkbp8, Fkbp9, Flnb,
Fmnl2, Fmnl3, Fn1, Fndc3a, Fndc3b, Fnta, Focad, Fosl2, Foxc1, Foxd1, Foxn3, Foxo1, Foxo3, Foxo4, Foxp1, Frmd6, Fstl1, Fstl3, Fth1, Fto, Fut9, Fxr1, Fxyd5, Fzr1, Gabarapl1,
Gadd45b, Gale, Galm, Galns, Galnt15, Gan, Ganab, Gapdh, Gas1, Gatad2a, Gbf1, Gcnt1, Gcnt4, Gdi2, Gdnf, Gfod1, Gipc1, Gja1, Glg1, Gli3, Glo1, Glrx, Glt8d1, Glul, Gmds,
Gmnn, Gnai2, Gnai3, Gnao1, Gnb4, Gng10, Gng12, Gng2, Gng5, Gnl1, Gnl2, Gnpat, Golga2, Gpbp1, Gpbp1l1, Gpr176, Gprc5b, Gprin3, Gpsm2, Gramd2a, Gramd4, Grem2, Grhpr, Grk5, Gsdme,
Gsn, Gspt1, Gtf2b, Gtpbp3, Gxylt2, Gypc, H1f0, H2az2, H6pd, Hacd4, Hadha, Hapln4, Haus8, Hcfc1r1, Hcfc2, Hdac6, Hdlbp, Hebp1, Heca, Herc1, Hif1a, Hipk2, Hivep1, Hivep2, Hjurp,
Hk1, Hmbs, Hmgcr, Hmgcs1, Hmgn3, Hnrnpr, Hnrnpul1, Hoxa3, Hp, Hp1bp3, Hs3st5, Hsd17b7, Hsp90b1, Hspa4l, Htra1, Dap, Idh1, Idi1, Ier3, Ier5, IFI27L2, Ifnar1, Ifnar2, Ift80, Igf2r,
Igfbp7, Igsf3, Igsf8, Ikzf2, Il11ra1, Il13ra1, Il16, Il17ra, Il1r1, Il1rap, Il1rl1, Il4ra, Il6st, Ilf2, Impdh2, Incenp, Inf2, Ing2, Ino80d, Inpp4a, Inpp4b, Insig1, Ints8, Ip6k1, Iqgap3,
Irf2, Irx1, Irx2, Isg15, Itga1, Itga5, Itgb1, Itgb5, Itm2a, Itm2b, Itm2c, Jak1, Josd1, Jun, Junb, Kars1, Kazald1, Kcnab2, Kdelr3, Kdm1a, Kdm4a, Kdm4c, Rbp2, Kdm7a, KIAA0040,
KIAA1614, Kif11, Kif20b, Kif24, Kifap3, Kirrel1, Klc1, Klf4, Klf7, Klf9, Klhdc8b, Klhl24, Klhl5, Kmt2a, Kpna6, Krt16, Ktn1, Lactb2, Lama4, Lamc1, Larp4b, Lca5, Lcn2, Ldha, Ldlr,
Ldlrap1, Leprot, Lgals3, Lhfpl1, Lif, Litaf, Lix1l, Lmna, Lmo7, Lonrf3, Loxl1, Loxl4, Lpar1, Lpar4, Lpcat2, Lpin1, Lpp, Lrba, Lrch2, Lrig1, Lrig3, Lrp10, Lrp5, Lrp8, Lrrc32,
Lrrc41, Lrrc42, Lrrk2, Lsm4, Lss, Ltbp3, Lurap1l, Ly6e, Lynx1, Lyrm2, Lysmd3, M6pr, Macf1, Maf1, Mafb, Maged1, Maged2, Map1a, Map1lc3b, Map2k7, Map4, Map7d1, Mapk3, Mapk6, Mapk8ip3,
Mapkapk2, Mast2, Mast3, Mast4, Matn2, Pcm1, Mblac2, Mbnl1, Mbnl2, Mbtps1, Mcm3, Mcm5, Mcph1, Mcub, Med13l, Mef2d, Melk, Hgf, Mfhas1, Mical1, Micall2, Micos10, Mif, Mitf, Mki67,
Mkln1, Mknk1, Mkx, Mlkl, Mllt3, Mmab, Mmp14, Mmp16, Mmp2, Mmp28, Mms22l, Morc4, Morf4l1, Morf4l2, Mpdz, Pfn2, Mpnd, Mpzl1, Mr1, Mrps30, Mrtfa, Msi2, Msmo1, Msn, Msx1,
Mta3, Mtap, Mtmr11, Mtnr1b, Mvd, Mvk, Mvp, Mxd4, Mxi1, Mxra8, Mycbp2, Mylip, Myo10, Myo1b, Myo3b, Myo6, Mysm1, Nacc1, Nadk, Nadk2, Nav3, Nbn, Ncam1, Ncapd2, Ncapd3,
Ncaph2, Ncbp1, Ncoa2, Nde1, Ndnf, Ndrg4, Ndufa13, Necap2, Nedd8, Neil3, Net1, Nfat5, Nfib, Nfic, Nfil3, Nfix, Nfkb1, Nfkbia, Nfkbiz, Nfx1, Nid1, Nipbl, Nktr, Nnt, Noazfp,
Nod1, Nos2, Notch2, Npc2, Nphp3, Nptn, Nqo1, Nr3c1, Nr4a2, Nrdc, Nrg1, Nrn1, Nrp2, Nsd3, Nsdhl, Nsun2, Ntn1, Nudt2, Nudt21, Nusap1, Oaf, Oaz2, Olfml3, Id3, Osbpl3,
Osbpl9, Osmr, Ostn, P2rx4, P3h1, P4ha1, P4hb, Pak3, Palld, Pals2, Papss1, Pard3, Park7, Parp8, Parvb, Pax9, Pbk, pc, Pcbp2, Pcdh18, Pcdh19, Pcnp, Pdcd6, Pdcl3, Pde6d,
Pdgfra, Pdgfrb, Pdia4, Pdia5, Pdia6, Pdk1, Pdk3, Pdlim4, Pdp1, Pdpn, Pdxk, Pef1, Peli2, Per1, Per3, Pfkl, Pfkm, Pfkp, Pgam1, Pgd, Pgk1, Pgm1, Phactr4, Phc2, Phf3,
Phkb, Phldb1, Pi15, Pi4ka, Pias1, Pik3r1, Pik3r2, Pink1, Pkia, Pkn2, Pkp1, Pla2g15, Plat, Plcb1, Plcb3, Plekha2, Plekhg5, Plekho2, Plk2, Plod2, Plpp3, Plxnb2, Pmvk, Pnisr, Pnp,
Pogk, Pold2, Pold4, Pole3, Polh, Poll, Polr2c, Polr2e, Pomgnt1, Pop1, Pou6f1, Ppard, Ppib, Ppic, Ppm1h, Ppp1r12a, Ppp1r12b, Ppp2r2a, Ppp3ca, Ppp3cb, Ppp6r2, Prcp, Prdx1, Prdx2, Prdx5,
Prelid1, Prelp, Primpol, Prkaa2, Prkaca, Prkacb, Prkar2b, Prkcsh, Prkd1, Prmt7, Pros1, Prr5, Prrx1, Cap1, Prune2, Psd3, Psip1, Psma2, Psma5, Psmb2, Psmd2, Ptbp2, Ptbp3, Ptch1, Pten,
Ptgr1, Ptgs2, Ptk2b, Ptma, Ptpn13, Ptpn3, Ptx3, Pwwp3b, Pxk, Pmp22, Pxylp1, Pygb, Qsox1, Rab2a, Rab30, Rab3gap2, Rab5b, Rab6b, Rab8a, Rabggtb, Racgap1, Rad18, Rad21, Rad23a, Rad23b,
Ralgds, Ranbp10, Rap1gds1, Rb1, Rb1cc1, Rbbp4, Rbl2, Rbms3, Rbpj, Rcan3, Rcc2, Rcn3, Rdh11, Pan2, Repin1, Rere, Rev1, Rev3l, Rftn2, Rfwd3, Rgs17, Rgs3, Rhobtb3, Rigi, Ripk2,
Rlf, Rnase4, Rnd3, Rnf11, Rnf13, Rnf130, Rnf150, Rnf19b, Rnf20, Rnf213, Rnf26, Rnf38, Robo2, Rora, Rpl11, Rpl13, Rpl13a, Rpl15, Rpl22, Rpl24, Rpl31, Rpl32, Rpl37a, Rpl4, Rpl41,
Rpl7, Rpl8, Rpl9, Rplp1, Rps15, Rps20, Rps24, Rps25, Rps26, Rps27a, Rps28, Rps5, Rps6ka5, Rspry1, Rsrp1, Rtraf, Rwdd3, Ryk, S100a10, S100a13, S100a4, S100pbp, Saraf, Sash1, Sbf2,
Sbno2, Sc5d, Scaf11, Scamp1, Scara3, Scara5, Scarb1, Scfd1, Scmh1, Scn1b, Sdc1, Sdc2, Sdc4, Sdcbp, Sdha, Sdhd, Sec16b, Sec22b, Sec23a, Sec24b, Sec24c, Sec24d, Sec61a1, Sec61b, Selenof,
Selenok, Selenoo, Sem1, Sema3c, Sema3f, Septin10, Septin2, Septin5, SERF1B, Serinc5, Serpine1, Serpine2, Sesn1, Sestd1, Setd5, Setd7, Setdb1, Sf3b1, Sfmbt2, Sgcb, Sgk1, Spp1, Sgsm1, Sgtb, Sh3d19,
Sh3kbp1, Sh3pxd2a, Shc1, Shisa5, Shox2, Sil1, Sin3a, Siral2, Sirpa, Skap2, Ski, Skic3, Slc10a7, Slc11a2, Slc1a3, Slc22a4, Slc25a1, Slc25a37, Slc25a4, Slc25a51, Slc2a1, Slc30a5, Slc31a1, Slc35e1, Slc35g1,
Slc38a10, Slc38a4, Slc39a13, Slc39a14, Slc40a1, Slc41a1, Slc44a1, Slc45a4, Slc48a1, Slc4a8, Slc5a3, Slc6a6, Slc7a2, Slc7a6, Slc9a1, Slpi, Smad5, Smap2, Smarca2, Smarca5, Smc2, Smc3, Smc4, Smim7, Smpd3,
Smpdl3b, Smu1, Snai1, Snapc3, Snd1, Snrnp40, Snta1, Snx1, Snx18, Snx25, Snx27, Snx33, Snx4, Snx7, Snx9, Socs3, Sod3, Sorbs2, Xdh, Sox5, Sp1, Sparc, Spata13, Spata6, Spcs1,
Spg7, Spryd3, Spsb1, Sqle, Srebf2, Srgap3, Srp68, Srpx2, Srrm1, Srsf4, Ssbp3, Ssr1, Ssr2, Ssr3, Ssr4, Stac2, Stard10, Stard4, Stat3, Steap3, Stil, Stk24, Stk38l, Stmn1, Stx12,
Stx5a, Stxbp3, Sugp2, Sumo1, Sun1, Sun2, Supt20, Susd6, Syf2, Syk, Syne3, Synpo, Syt11, Syt7, Syvn1, Tacc1, Tanc2, Tapbp, Tbc1d15, Tbc1d23, Tbc1d2b, Tbca, Tbl1xr1, Tbx15, Tbx18,
Tcaf1, Tcf25, Tdp2, Tdrd7, Tecr, Tef, Tenm3, Tent4a, Terf1, Tet2, Tfrc, Tgfb2, Tgfbi, Tgfbr3, Tgm2, Thbd, Thra, Tiam1, Timm17b, Timp1, Timp3, Tiparp, Tjap1, Tkt, Tln1,
Tmbim1, Tmbim6, Tmed3, Tmed9, Tmeff1, Tmem176a, Tmem176b, Tmem234, Tmem245, Tmem25, Tmem254, Tmem263, Tmem38b, Tmem39a, Tmem43, Tmem50a, Tmem59, Tmsb10, Tnc, Tnfaip2, Tnfrsf1b, Tnip1, Tnks, Tnrc6b, Tns2,
Tomm20, Top2b, Tor3a, TP63, Tpd52l1, Tpi1, Tpm4, Traf1, Traf2, Trafd1, Tram1, Trib2, Trim24, Trim46, Trip12, Trit1, Trnau1ap, Trp53, Trps1, Tsga10, Tspan5, Tspo, Ttk, Ttc3, Ttc39b,
Ttc39c, Ttll7, Tubb2a, Tulp3, Tusc3, Tut7, Twf2, Twist1, Txn1, Txndc12, Txndc16, Txndc5, Txnip, Uaca, Uap1, Ubap1, Ubap2, Ubap2l, Ube2e2, Ube2j1, Ube2r2, Ube4b, Ubqln1, Ubr4, Ubr5,
Ubxn1, Ubxn7, Ufl1, Ufsp2, Ugdh, Uimc1, Unc13c, Unc5c, Upf1, Uqcrh, Usf3, Uso1, Usp1, Usp24, Usp37, Usp4, Usp48, Usp5, Vasn, Vcan, Vcp, Vdr, Vegfc, Vegfd, Vgll3,
Vgll4, Virma, Vps35, Wasf2, Wdr48, Wdr59, Wdr83os, Wdtc1, Wipf1, Wipi1, Wnt10b, Wnt5a, Wrn, Wwp2, Xab2, Yars1, Ybx1, Ybx3, Ypel3, Zbtb17, Zbtb20, Zbtb38, Zdhhc8, Zdhhc9, Zeb2,
Zfand1, Zfand5, Zfp36l1, Zfp36l2, Zfp503, Zmiz1, Zmym1, Zmym3, ZNF189, Zswim4, Zswim6

Set: GSE125782 3 V 1 GLUTAMINE MOUSE
Study: GSE125782
